Experiment: NEUROD1 KO MOUSE GSE35396 CREEDSID GENE 3093 UP
Species: Mus musculus (genes given as human orthologs)
Database: ChEA3 benchmark signatures
Content: genes that go up after a single transcription factor is knocked out, knocked down or overexpressed (GEO study)

Genes (280):
A2M ABCA13 ABHD14B ACSL3 ACTB ACYP2 ADAMTS1 ADGRL2 AGTPBP1 AHRR AKAP12 ALDH1A1 ANKRD13A ANKRD29 ANTXR2 ANXA5 APELA APOE ATF3 ATP1B3 ATP6V0C ATP6V0E1 ATXN7L3B B2M BCL6
BHLHE22 BHLHE40 BPGM BRK1 BST1 C1QB C4B CABP5 CADPS CADPS2 CALB2 CAPRIN2 CAV1 CCN2 CD24 CD44 CD47 CD52 CD9 CDC42EP4 CDH11 CDH2 CEBPD CEP170 CHDH
CLCN3 CLU CNMD CNST COL25A1 CP CRYAA CRYAB CRYBA1 CRYBA2 CRYBA4 CRYBB1 CRYBB2 CRYGB CRYGD CRYGS CRYM CSTB CTNNAL1 CTSD CTSH CTSS DAPL1 DBI DCT
DENND2B DHRS1 DKK3 DUSP6 E2F6 EDN2 EEF1B2 EFEMP1 EFHD2 EGR1 ELOVL5 ESYT2 FABP5 FAT1 FNDC4 FOS FRMD4A FTH1 FURIN FXYD1 GABARAP GADD45B GCKR GFAP GJA1
GLYCAM1 GNA14 GNAI2 GNB3 GNG10 GPC1 GPM6A GPNMB GPR162 GPR37 GPX3 GREM2 GSTA4 GTF2A1 H2BC27P HEG1 HEXA HEXB HEY2 HMGB1 IFI27 IFIT3 IFITM3 IGFBP5 IKBIP
IL33 IL5 INPP5F INSIG1 IPO5 IRS1 ITGB8 KCTD6 KDR KLF10 KLHL23 KLHL29 KRT18 LAMP2 LAMTOR5 LAPTM4A LCN2 LGALS1 LIN7A LRP4 LRRC2 LY86 MAB21L1 MAN1C1 MAP3K1
MAP3K5 MCL1 MEST MGST1 MIDN MIP MLANA MLC1 MLF1 MMP17 MORF4L2 MRPS6 MSN MT1A MT2A MYO10 NAP1L3 NAP1L5 NCKAP5 NEFH NEUROD4 NME2 NR1I4 NSG2 NUDT6
NUPR1 OGFRL1 OSMR OSTM1 OXCT1 P3H3 PARP12 PBDC1 PBXIP1 PCOLCE PDLIM3 PDLIM4 PDPN PIP4P2 PKD2 PLAAT3 PLPP3 PMEL PMP22 PMVK PPM1H PRDX1 PRDX5 PRDX6 PRKCB
PRNP PROS1 PRTG PSME1 PTGDS PTMS PTPRN PYGO2 RAB3B RACGAP1 RAI2 RALB RBM20 RBP1 RBPMS2 RERE RFX5 RHOC RIMS1 RNASE4 RNF111 RNF144B RPL10 RPL36AL S100A10
S100A11 S100A16 S100A4 S100A6 S1PR3 SAT1 SCG2 SDC4 SDCBP SEC22C SELENOP SERPING1 SLC14A1 SLC1A1 SLC22A17 SLC24A3 SLC2A13 SLC35E3 SLC36A4 SLC39A1 SLC3A2 SNED1 SOCS3 SOX2 SPARC
SPP1 ST13 SULF1 SULF2 SYNPR SYT4 TCN2 TGFB2 TIMP3 TJP2 TMCO1 TMEM176A TMEM176B TMEM98 TMSB4X TPPP3 TRAM1 TRANK1 TRPM1 TTR TUBB2B TUBB4A TYROBP TYRP1 VAT1L
VIM YPEL4 ZDHHC21 ZFP36L1 ZIC1
